# Genes Up-Regulated In Endothelial Cells Of R6/2 Vs WT PMID32681824

Organism: Homo sapiens
Source: Enrichr library HDSigDB Human 2021
Set type: gene signatures collected for Huntington's disease research
Resource: https://www.hdinhd.org/

Genes (279):
SRGAP2, CD200, ANK2, ARHGEF1, DDX5, SENP7, RAB6C, ZNF608, NCOA1, PPP4R1, SORBS1, KDM5C, MARF1, GPC6, GAB1, AKAP9, ROBO2, DIAPH2, ENPP2, FTO, CGNL1, CCDC141, SERINC1, MECOM, FNBP1L,
RAPGEF1, B3GALT1, PPFIBP1, CCNY, LRRC4C, FAM193A, HSPA5, AP1S2, NCOR1, RNF213, GPM6A, RTN1, KMT5B, CORO2B, DENND5B, ANKHD1, PDE4D, UBN2, SOX5, STXBP5L, ARHGAP29, NUFIP2, BAZ2B, ADGRL3, GLUD2,
PARD3, SCG2, GLUD1, ANKHD1-EIF4EBP3, TCF7L1, ANKRD13C, SIAH1, GRB14, TNRC6C, PPP2R5A, DOCK9, BEX2, CNOT6L, ATP6V1H, NRXN1, ATP13A5, CCND3, STMN3, NUMB, HBB, LRRTM4, KLHL2, SLC39A10, CSGALNACT1, RALYL,
CDH18, PROS1, RTN3, ARFGEF1, ZWINT, UBR1, EDIL3, PHF3, RCAN2, ATP10A, PCSK1N, TIMP3, KLF7, PRKCH, CHFR, RDX, RASAL2, LRP1B, HNRNPA2B1, EPAS1, DDX24, ERBIN, KIF5B, KDM5D, SPOCK2,
SYNE1, CHST11, PLXNA2, RPS8, NFIB, PLXDC2, SHANK3, LDHA, TCF4, RAPGEF5, ARHGAP18, PTPRJ, PHLPP1, PARVB, CDH2, UCHL1, RORA, CSNK1G3, IGF1R, NSD3, PITPNC1, PLCL1, NCAM2, LMNTD1, RALGAPA1,
RHOA, COBLL1, STXBP1, RSRP1, AKAP10, COLEC12, RFX7, PTBP3, MOB3B, MON2, GPATCH8, PDE8B, TMCC1, UBE2E3, ERC1, PIK3C2A, LSAMP, MIB1, MAST4, PRRG1, KCNIP4, ITPR2, NBEAL1, SELENOP, PSPC1,
CADM2, TMTC2, MPRIP, UBE2H, SGMS1, BRWD1, MAP3K1, VPS13A, ATP5F1A, MAT2A, SLC24A3, RAB6D, PCLO, ST6GAL1, SHOC2, TTR, ALDH2, HBD, SCAPER, SRSF5, ARID2, ABCG2, TMSB4X, FRMD4B, SMARCA2,
ERC2, MAGI3, MFF, SPARCL1, RBM26, HECTD1, CNOT4, ELF1, IREB2, XPR1, RABGAP1L, ARHGEF12, COX8A, GRIA2, RBMS1, SUSD6, ARHGAP26, CNTNAP2, YWHAE, TANC2, TRIP12, LINGO2, KMT2E, EIF1, HSPA8,
ACAP2, DDX50, GABRB3, UBE3A, BEX1, USP34, TTC3, ANO4, MAGI2, CCDC85A, PCDH10, EPC1, MBOAT2, SERINC3, DIP2C, TBC1D4, TPR, TJP1, SDCBP, ZMYND11, ZNF644, PPIG, AHCYL2, YPEL2, ZDHHC17,
TSC22D3, NEGR1, HERC1, PCNX1, ATF7IP, NRDC, TXLNG, STK24, BCAR3, PSAP, SGCZ, RICTOR, PCDH9, GRIP1, AP3S1, RABGAP1, INO80D, SNTG1, FBXL17, PIK3CA, PDE8A, SF3B2, LDLRAD3, RSF1, ARHGAP21,
AGMO, GRM7, SMCHD1, APOD, FUT8, LRBA, CSNK1A1, HIP1, SRRM2, CDK13, LUZP1, GRM3, SETX, GHR, LIN52, SEMA6A, PALMD, DLG2, BBIP1, DLC1, VAPA, ABR, RAB6A, AKT3, STAG1,
PRKCE, BRAF, IL1RAPL1, CALR

Study: PMID:32681824
